# IDAM

Organism: Homo sapiens
Source: Enrichr library LINCS L1000 Chem Pert Consensus Sigs
Set type: genes differentially expressed after treatment with a drug or compound
Resource: https://maayanlab.cloud/sigcom-lincs/#/Download

Up-regulated or higher (246):
TESK1, KCTD12, GPM6B, UBA1, XAF1, MAP7, NDUFS2, CHI3L2, SPARCL1, LY96, SORL1, TRIM36, ZEB1, CTNND1, BAALC, TPBG, EHBP1L1, TYMP, CRK, IL1R1, ETS2, CX3CR1, GBP1, TENM1, MARCKSL1,
GRAMD2B, LSS, PTPN2, PLA2G2A, ANXA6, CD14, SCG5, SPON2, EMILIN1, RNF144A, HMGCS2, RHOB, HMGCS1, FAM171A1, SLC19A2, BRD4, PLCXD1, MYRF, EGR3, TXNDC9, GSDME, KIT, GABBR1, EIF5A, SOBP,
FADS2, SERPINB4, PBK, NCOR2, PPIF, SMARCD2, TMEM158, TPP1, GALNT1, SYT1, PEG3, MFHAS1, MATN2, PPOX, TMED5, DAPK1, CD34, NAGK, CD163, ST18, MMP2, ISG15, COPS7A, RUNX3, IQGAP2,
CSTF2T, KLK6, ADAM28, ENPP1, NR2F6, ASAP3, SLC2A10, RELB, OXA1L, CDH11, AGT, OPLAH, NRCAM, GAS2, MICAL2, F2RL1, NBPF10, GBP2, SST, STAB1, ABCA8, RBP1, SLC38A2, NELL2, ANOS1,
SPON1, ESR1, SMC1A, COL6A1, DCN, DCLK1, CORO1A, CLIP3, ADGRA3, LRRC15, CST3, GPM6A, PNMA2, NPDC1, USP6NL, PDE8A, GJA1, MTUS1, LAMP5, DSE, PDGFRA, SF3B4, PI3, COL3A1, CKB,
RHOBTB3, TCEAL2, EPHB6, LYPD1, GLIPR1, FLNB, CA2, IGFBP4, ALCAM, SLC26A2, IRF7, UBQLN2, RUFY3, IDH3A, PNMA1, MFAP2, GSTA4, KLF13, SCUBE2, ASCL1, MAGED2, MS4A12, IFI30, DNAJA3, EZR,
ABLIM1, ALDH2, SDC2, BID, TOMM34, TOX3, CHGB, KLK5, CARM1, PLTP, FSCN1, GATA6, PLXNB2, ITGB2, SIN3B, ZIC1, CADM1, CCNB1, COMP, KRT17, RGS5, LTBP3, PKP2, PI4KA, MACF1,
ABAT, SOX9, MUC5B, DPYSL3, PLSCR4, EML3, TSC2, KHSRP, MEX3D, CD1E, MKNK1, NR1H2, NEFH, ACTN1, TRPM4, CCDC47, TTYH1, PRPF19, LMNB1, NLGN4X, FERMT2, DNAJC12, HBB, ATP6V1B2, ARHGAP44,
ARMCX2, RAD23B, DICER1, CNN3, CRIP2, AHNAK, ID4, HAPLN1, TFF3, LCP1, SERINC5, CCL8, ADAR, TNFAIP2, KCTD14, MAGED1, CPE, GLUL, BPHL, DDX3X, CARHSP1, SLC4A4, PDIA5, OLFML2B, CDKN1B,
MYO1D, RGL1, DHRS2, RNASET2, SNX7, COL6A2, VPS28, MARCKS, FCGBP, ADO, BTBD3, SCGB2A1, DOCK4, TMEM259, KLK8, MCCC2, TFF1, SELENOP, KLK7, PTN, ZSCAN18

Down-regulated or lower (247):
CCL5, CLDN10, MMP7, HBEGF, DNAJB4, GALNT14, PGD, MITF, SFRP1, RGS1, BLNK, TRAPPC6A, USP9Y, NUPR1, SUV39H1, GABRP, MGP, UBE2C, CST7, TIMP3, DCPS, ABCC3, STK32B, CAPN3, EIF4A2,
ZBTB38, GZMA, IL1RN, CUL3, NCK1, RAB13, RUVBL1, DES, CCL4, STC2, SLC3A1, CXCL2, CLIC2, CRABP2, GTF3A, PLS1, GREM1, CAV2, RNF125, NDUFA1, ADAMDEC1, PAX5, NMRK1, SHB, CEACAM6,
JMJD6, EIF1AY, SFTPC, CTSH, CTPS1, CLDN4, PLA1A, EREG, CD52, CDH1, IVNS1ABP, TCN1, TMEM123, ENOPH1, ZMYM2, GPRC5A, AKR1C2, GZMH, FBXO34, OPHN1, ATP5PD, CCL19, FXYD5, KCNJ16, CXCL9,
DUSP1, RAF1, COL4A3, STC1, PDGFC, CHST11, ELANE, PRKCD, CEACAM1, CRISP3, AZGP1, ADRB2, LSM3, DDX3Y, BSPRY, TMEM258, GALNT3, TACSTD2, CD69, RAB11A, MET, GSTP1, USP25, CTSG, GDF15,
AZU1, TRIM16, G6PD, TATDN2, AK2, PRTN3, MXRA7, DDX21, GPNMB, CD38, AREG, ARHGAP25, GZMK, DEFB1, BHMT, EPCAM, PARL, IFRD1, PIK3CB, KLRB1, ALDOB, S100A9, KLRK1, HOXC10, LDHB,
PBX3, SLC2A3, RHCG, KDM5D, DKK1, AKR1C1, CHIT1, MYBL1, BTG1, EFNB2, TCL1A, LBH, PIK3C2B, PDE4B, MRPS16, ADGRE5, UCHL1, PCP4, AHCY, SFTPD, PPIH, OLFM4, SERPINE2, GNAS, SEL1L3,
HOPX, IL18RAP, MME, TCIM, FBP1, ALDH1A1, PHYH, UBB, TGFBR2, NDUFA8, MT2A, POMZP3, LYZ, NQO1, SLC25A5, MMP8, WEE1, SCD5, RASGRP3, PSMB9, LY75, CSTA, ECM1, CYP1B1, PLAAT3,
EMC3, MMP12, ADK, SLC16A1, CPA3, SIK1, RAI14, VPREB3, ICOS, CKS2, POLE3, AKR1B1, CYB5A, TRIP6, PCNA, CAV1, CD44, CAPG, ITGB1BP1, SOCS2, IRS2, SMAGP, MOXD1, AKR1C3, ITGAM,
EFEMP1, DNASE1L1, ASXL2, MGAM, RPL14, DYSF, KCNJ15, AQP3, PLN, FZD6, TMEM255A, ATP5IF1, RRAGD, SNAPC5, S100A8, TFPI2, ACSL1, PLA2G2D, PERP, SPINT2, DDIT3, LTF, DPEP1, GYPC, TUBA4A,
KRT13, NSDHL, TFPI, IPO13, YPEL5, ASAP2, TLR4, KRT6A, STAP1, NME1, TGFA, GSAP, PHLDA1, CYP4B1, ITGA6, STK17A, BUD23, MYL6B, LRBA, CD96, ODC1, KLHDC2
